CPC004 HCC515 6H-gm6001-10.0
Homo sapiens, Enrichr library LINCS L1000 Chem Pert

Set type: genes differentially expressed after treatment with a drug or compound
Resource: https://clue.io/

Up-regulated or higher (36):
KLK8, KLHL35, DYNC1LI2, EZR, ABCA6, COX7B, GLO1, AKR1C3, APAF1, LOXL1, ZWINT, ATG5, TAPBPL, MROH9, KDM4A, ELK4, FMO5, CCDC93, ABHD6, NIT1, KIF22, COX7A2, IGHM, FOXM1, DSP,
LHCGR, ACD, CEP76, TIPARP, BTD, ATP6V0A1, NPDC1, PGGHG, ZWILCH, FRMPD1, COL1A2

Down-regulated or lower (40):
- ACSBG1 (acyl-CoA synthetase bubblegum family member 1)
- ADAM17 (ADAM metallopeptidase domain 17)
- AGXT (alanine--glyoxylate aminotransferase)
- ALCAM (activated leukocyte cell adhesion molecule)
- ALOX5AP (arachidonate 5-lipoxygenase activating protein)
- APBB2 (amyloid beta precursor protein binding family B member 2)
- ARHGAP25 (Rho GTPase activating protein 25)
- ASAP3 (ArfGAP with SH3 domain, ankyrin repeat and PH domain 3)
- ATP2B1 (ATPase plasma membrane Ca2+ transporting 1)
- ATP2C1 (ATPase secretory pathway Ca2+ transporting 1)
- AVEN (apoptosis and caspase activation inhibitor)
- BBIP1 (BBSome interacting protein 1)
- CACNB1 (calcium voltage-gated channel auxiliary subunit beta 1)
- CAMK2A (calcium/calmodulin dependent protein kinase II alpha)
- CAPN10 (calpain 10)
- CCL17 (C-C motif chemokine ligand 17)
- CLDN14 (claudin 14)
- CXCR3 (C-X-C motif chemokine receptor 3)
- CYP2R1 (cytochrome P450 family 2 subfamily R member 1)
- DOCK6 (dedicator of cytokinesis 6)
- EIF5A (eukaryotic translation initiation factor 5A)
- FAM149B1 (family with sequence similarity 149 member B1)
- GGCX (gamma-glutamyl carboxylase)
- GNA15 (G protein subunit alpha 15)
- GOLGA1 (golgin A1)
- GOLPH3 (golgi phosphoprotein 3)
- HAT1 (histone acetyltransferase 1)
- HCN2 (hyperpolarization activated cyclic nucleotide gated potassium and sodium channel 2)
- HLA-DMA (major histocompatibility complex, class II, DM alpha)
- ITGAE (integrin subunit alpha E)
- ITGB3BP (integrin subunit beta 3 binding protein)
- MICALL1 (MICAL like 1)
- NAXD (NAD(P)HX dehydratase)
- NIPSNAP1 (nipsnap homolog 1)
- PDE4DIP (phosphodiesterase 4D interacting protein)
- PGM1 (phosphoglucomutase 1)
- PHKB (phosphorylase kinase regulatory subunit beta)
- POLB (DNA polymerase beta)
- RNMT (RNA guanine-7 methyltransferase)
- WASHC3 (WASH complex subunit 3)
